Genes Down-Regulated In Expression In Genetically Corrected HD iPSCs Vs Precursor Cells GSE37547
Homo sapiens, Enrichr library HDSigDB Human 2021

Study: GSE37547
Set type: gene signatures collected for Huntington's disease research
Resource: https://www.hdinhd.org/

Genes (180):
ACE2, ACSL4, ACTC1, ADCY8, ADM, ADRA1A, AGGF1, AMBP, AMOTL1, APOA2, AQP4, ASPH, ATF7, CALB1, CALCR, CASP8, CAT, CCDC125, CCDC141, CCK, CCL26, CDH6, CDKN2A, CDKN2B, CENPX,
CER1, CFLAR, CNN1, CNR1, CNRIP1, COCH, COL6A3, COMT, COX7A1, CSH1, CSH2, CSHL1, CSRP1, CTHRC1, CYTL1, CYYR1, DACT1, DDR2, DNAJA4, DNM3, DRC11, DUSP3, ECHDC3, EGR3, EIF4G1,
F10, FCHO2, FKBP11, FOLR1, GCNT4, GH1, GH2, GJD2, GLT1D1, GNA12, GOLGB1, GPKOW, GPR37, GRIA1, HAS2, HENMT1, ICA1L, ID2, ID4, IZUMO2, JADE1, JRK, KHDRBS3, KLHL34, LAYN,
LCP1, LEFTY2, LIMS2, LPL, LRFN5, LRRC61, LYN, ME1, MED12L, MEG3, MME, MTFP1, MYH14, MYL4, MYL7, NAA20, NAALADL1, NAGK, NECTIN4, NEDD9, NPPB, NR5A2, OGDH, P2RY1, PABPC1L2B,
PARD3B, PDE4B, PDGFB, PDP1, PHF20, PID1, PITX2, PLEK2, PLK2, PON3, PRKAR1B, PROM2, PRSS1, PRSS2, PRSS21, PRSS3, PRSS3P2, PTGES2, RAB17, RAB20, RARRES2, RBBP5, RBM11, RGN, RGS9,
S100A6, SERTAD4, SH3BGR, SLC16A10, SLC1A5, SLC30A3, SLC7A1, SLC7A14, SLC7A5, SOCS3, SOX30, SPATA13, SPOCK1, STAC, STC2, SUCLG2, SYT3, SYTL2, TAF15, TAGLN3, TBC1D15, TCL1B, TEK, TFAP2A, TFF1,
TFPI, TFPI2, THBS1, THUMPD3, TMEM171, TNFRSF8, TNIK, TNNC1, TNNT2, TPK1, TRIM35, TSPYL5, TTC39C, TWIST1, TXNRD2, UPP1, VSNL1, VWA1, WFDC21P, WWTR1, ZFP41, ZFP42, ZFP57, ZNF107, ZNF208,
ZNF280D, ZNF729, ZNF880, ZNF91, ZNF99
